Genes Up-Regulated In Expression In SA01 Vs VUB03 NPCs GSE7178
Mus musculus, Enrichr library HDSigDB Mouse 2021

Study: GSE7178
Set type: gene signatures collected for Huntington's disease research
Resource: https://www.hdinhd.org/

Genes (29):
- Scn8a (sodium channel, voltage-gated, type VIII, alpha)
- Dpp6 (dipeptidylpeptidase 6)
- Kdm6a (lysine (K)-specific demethylase 6A)
- Ddx3x (DEAD box helicase 3, X-linked)
- Miat (myocardial infarction associated transcript (non-protein coding))
- Zbtb39 (zinc finger and BTB domain containing 39)
- Tmem97 (transmembrane protein 97)
- Usp9x (ubiquitin specific peptidase 9, X chromosome)
- Gstt1 (glutathione S-transferase, theta 1)
- Psph (phosphoserine phosphatase)
- Fmnl2 (formin-like 2)
- Kdm5d (lysine demethylase 5D)
- Nxph3 (neurexophilin 3)
- Cntrl (centriolin)
- Ep400 (E1A binding protein p400)
- Ddx17 (DEAD box helicase 17)
- Zfx (zinc finger protein X-linked)
- Ddx3y (DEAD box helicase 3, Y-linked)
- Kdm5c (lysine demethylase 5C)
- Rbm46 (RNA binding motif protein 46)
- Rgmb (repulsive guidance molecule family member B)
- Usp9y (ubiquitin specific peptidase 9, Y chromosome)
- Rps4x (ribosomal protein S4, X-linked)
- Zmynd8 (zinc finger, MYND-type containing 8)
- Dpf2 (double PHD fingers 2)
- Eif1ax (eukaryotic translation initiation factor 1A, X-linked)
- Uty (ubiquitously transcribed tetratricopeptide repeat containing, Y-linked)
- Slitrk4 (SLIT and NTRK-like family, member 4)
- Pwwp3b (PWWP domain containing 3B)
